BRD-K34258763
Homo sapiens, Harmonizome dataset LINCS L1000 CMAP Chemical Perturbation Consensus Signatures

Set type: small molecule perturbation
Association: gene-small molecule associations by differential expression of gene following small molecule perturbation
Measurement: gene expression by L1000 assay

Increased expression (221):
H2BC12, ADCK2, P2RY14, VAV3, STX18, ACOX3, TMEM62, BLVRA, ASAH1, SPAG4, SORD, SEC61A2, HIGD1B, LAMA3, H2AJ, SPAG16, CLBA1, DYNC2LI1, CSTPP1, DHRS11, MEOX1, ZNF236, BIN1, SRI, TLE6,
RAB40A, LARS2, ERAP2, IFT54, PSMB10, EPM2A, MBOAT2, CUZD1, ALDH1A2, BHLHE41, TECPR2, TGFBR3, SLC24A1, P2RX4, GZMA, EGFL6, PHLDB1, PPP3CC, MPPE1, SV2C, KNOP1, SOHLH2, MAGEB3, DSPP, OGN,
PRELP, RNLS, SLC44A4, RDH8, PIGG, OMD, MEOX2, MSL3, CDC16, HDAC4, LY75, RNF170, TAP2, MUL1, SLC10A3, ANO10, CSTF2T, CT62, RBM17, MPI, PACSIN3, ACSL5, CLIC5, NXPE3, CELA2A,
DNPEP, TXK, CH25H, TSFM, DYNLRB1, LETM1, KCNA10, ISLR, ADRA2C, NOP14, SERPINA1, ZCCHC24, ARHGAP1, MYL5, ANXA11, NLRX1, SP110, RAB29, SLC28A1, CES1P1, SLC16A5, ENTPD3, PLCE1, MAP2K5, CNDP2,
QKI, PRSS1, UBL4A, PIGZ, WNT2, KRT3, CEP162, GPN2, IQCC, SEMA3D, TGFBRAP1, GUCY1A2, PALM, DPH2, AIFM1, COL14A1, TAPBPL, GZMB, TNFRSF14, C8orf44, PHF20, PWP1, NPY5R, DPAGT1, SNAPC5,
BEAN1, MFAP4, IDO1, PAAF1, SMAD3, TMPRSS11E, ELF4, NEU2, GNAT1, LYPD1, PRRG1, TNFSF12, INS, FBLN1, SEPTIN11, IL22, INTS9, MBD5, UPK3A, ARAP2, NR2F6, SLC38A6, PARP12, PTGER2, CROCC,
PQBP1, PTGIS, ZNF592, CTRB2, PLA2G12A, CORIN, TMPRSS15, CCDC25, ACP2, HOXA11, PLEKHG3, SETBP1, EXOSC1, TLCD3A, LAMC2, CTNNA2, MAP6D1, APOBEC3F, IL5, MAP4K3, TMEM127, BTN3A3, ADRA2A, GSTM5, R3HDM1,
SEPTIN8, MSLN, PTGDR, POLA1, ENTPD4, GJA4, PHKB, GPR171, MAP3K8, NCR1, PDE4A, COX15, TBL1X, SPINT1, DOLK, OLFML1, CYP2W1, SLAMF8, WFS1, FAM111A, ATIC, KLF3-AS1, FASTKD2, ADD1, TCFL5,
DGCR5, SERPINB6, SLC49A3, FAXDC2, MORC1, RAB20, P2RY6, GALNT12, BMPR1A, ITIH5, ST14, PICK1, XPA, GRSF1, CMAS, LBR, KCNK15, BABAM1, CAVIN3, SNX24, ELOVL1

Decreased expression (214):
PEPD, SCUBE3, AKAP6, PON1, PRCC, CABIN1, STAG3, RBM25, HPX, ASGR2, NR4A2, PTPRK, PLG, RDH16, APOC1, SPP2, GPSM3, UPB1, HPR, DIO1, EPHB4, BHMT, CETP, TGM4, AKR1C4,
SIKE1, TFR2, DPYS, HAO1, RGS4, CCT8, UBQLN4, PTPN7, ANG, CA2, CA5A, C6, ACSM5, CWC25, ELL2, TAF1, MTMR6, TGFB1, CA5BP1, CEBPG, PIK3C2G, TCP10L3, C8B, C8A, ERN1,
DRC4, HABP2, HSPA9, POSTN, HTRA1, KCTD15, C8G, GIT2, SRGN, RPS6KA6, APOE, CCNK, TAPT1, CERT1, AGFG2, NUDT15, GDF3, CD44, ATAD5, GRB2, OR10C1, CBL, PHKA1, ARNT2, FCN2,
BET1L, CACNA2D1, ANKRD12, SSX2IP, CYP1A2, ZNF281, SSBP3, MZF1, CNNM1, PKMYT1, PRR11, SEC14L4, ZFP36, ZNF331, CD4, DOP1B, ZNF669, KLF15, IL23A, TLN1, CALML5, FGF14, OTC, MAT1A, CACNB1,
GSTA1, TNFSF18, SLC1A1, HNRNPL, DOCK3, RBM39, TDO2, MYO9B, KCNC1, HSD17B6, SNRPN, INA, TOPORS, GJB4, CACNG2, AGXT, ASCL3, MATR3, AFM, CPB2, KCNE2, ISG20L2, DCAF16, PCDHGA1, COPE,
SPARCL1, VSNL1, RPS6KB1, ADH1A, APOC2, LPAR2, CSNK1A1, NIPBL, KCNK2, STAT2, ACKR5, F12, AKAP9, CRYAA, CSTA, WNT16, ART1, NUP58, CAAP1, APCS, PPP2R5B, LRRC8B, KLHL11, NEU3, SPMAP2,
ZNF215, CLEC4M, PRKAB2, PBX3, TFAP2A, KCNA2, PGC, ANXA10, ARID5A, CENPBD2P, GADD45A, ORM1, NEK2, BCAS2, SERP1, MAPK8, FAM76A, FRMD8, CAV2, CHORDC1, KCNN1, VTCN1, HMGB1, SLC22A1, ITGA10,
SIGLEC9, RGS17, AMELY, SEC14L1P1, SULT2A1, PAH, MORC3, GOLGA5, CFHR2, LENEP, KCTD20, TXNL4B, KIDINS220, P2RX7, GTF2H3, SOX10, MCHR1, GPHN, CFHR4, SERPINC1, PPP6R3, TG, EPX, ENG, SENP5,
ATP8A2, CDC27, ST3GAL6, CDON, DOK2, ADAM11, BAAT, ABTB2, C6orf62, KNG1, POLDIP3, DHFR, SERPINB2, SMU1
